CPC012 HA1E 6H-BRD-K71935468-10.0
Homo sapiens, Enrichr library LINCS L1000 Chem Pert

Set type: genes differentially expressed after treatment with a drug or compound
Resource: https://clue.io/

Up-regulated or higher (55):
- ADH5 (alcohol dehydrogenase 5 (class III), chi polypeptide)
- AGL (amylo-alpha-1,6-glucosidase and 4-alpha-glucanotransferase)
- ALDH3A2 (aldehyde dehydrogenase 3 family member A2)
- ALG8 (ALG8 alpha-1,3-glucosyltransferase)
- AP2S1 (adaptor related protein complex 2 subunit sigma 1)
- APOE (apolipoprotein E)
- ARHGAP22 (Rho GTPase activating protein 22)
- ATP2A3 (ATPase sarcoplasmic/endoplasmic reticulum Ca2+ transporting 3)
- BSPRY (B-box and SPRY domain containing)
- C5 (complement C5)
- CALY (calcyon neuron specific vesicular protein)
- CCL25 (C-C motif chemokine ligand 25)
- CDHR1 (cadherin related family member 1)
- CEP76 (centrosomal protein 76)
- CFH (complement factor H)
- CLIP1 (CAP-Gly domain containing linker protein 1)
- COL8A1 (collagen type VIII alpha 1 chain)
- CROCCP3 (CROCC pseudogene 3)
- CTF1 (cardiotrophin 1)
- CUL5 (cullin 5)
- DICER1 (dicer 1, ribonuclease III)
- DTNA (dystrobrevin alpha)
- DTNB (dystrobrevin beta)
- DYRK2 (dual specificity tyrosine phosphorylation regulated kinase 2)
- ENDOU (endonuclease, poly(U) specific)
- EPHA3 (EPH receptor A3)
- ERLIN1 (ER lipid raft associated 1)
- FAM149B1 (family with sequence similarity 149 member B1)
- FGA (fibrinogen alpha chain)
- GABBR2 (gamma-aminobutyric acid type B receptor subunit 2)
- GDI2 (GDP dissociation inhibitor 2)
- HAVCR1 (hepatitis A virus cellular receptor 1)
- HSP90B1 (heat shock protein 90 beta family member 1)
- HSPH1 (heat shock protein family H (Hsp110) member 1)
- IGHM (immunoglobulin heavy constant mu)
- IL13RA1 (interleukin 13 receptor subunit alpha 1)
- IMPDH1 (inosine monophosphate dehydrogenase 1)
- MELK (maternal embryonic leucine zipper kinase)
- MNAT1 (MNAT1 component of CDK activating kinase)
- NPY4R (neuropeptide Y receptor Y4)
- NREP (neuronal regeneration related protein)
- NRG1 (neuregulin 1)
- PSMC6 (proteasome 26S subunit, ATPase 6)
- PTK2B (protein tyrosine kinase 2 beta)
- RIMS2 (regulating synaptic membrane exocytosis 2)
- RTN3 (reticulon 3)
- SOX11 (SRY-box transcription factor 11)
- SPEN (spen family transcriptional repressor)
- SPINK2 (serine peptidase inhibitor Kazal type 2)
- SRC (SRC proto-oncogene, non-receptor tyrosine kinase)
- TBC1D1 (TBC1 domain family member 1)
- UBE2C (ubiquitin conjugating enzyme E2 C)
- XK (X-linked Kx blood group antigen, Kell and VPS13A binding protein)
- ZNF586 (zinc finger protein 586)
- ZWINT (ZW10 interacting kinetochore protein)

Down-regulated or lower (39):
ATG9A, ALDH4A1, CTAGE11P, BHMT2, PLEKHH3, APIP, C6orf62, OPLAH, DCAF8, REX1BD, FZD7, C11orf71, DLK2, AICDA, BRD4, NUS1P3, ALOX5AP, COMT, TP53BP1, DAXX, CDC45, RRN3, ITCH, CCL18, CDK10,
RECK, DENR, IKBKB, SPR, PDE4DIP, COLGALT2, CHD7, ARID5B, ALCAM, ACO2, IL16, KYAT3, DYNLT3, DHRS9
